# Next-Generation Expressed Hearts Caffeine GSE56902 1

Organism: Mus musculus
Source: Enrichr library RNAseq Automatic GEO Signatures Mouse
Set type: genes differentially expressed between conditions of a GEO RNA-seq study

Up-regulated or higher (250):
1700018M17Rik, 1810049J17Rik, 2410002F23Rik, 2610005L07Rik, 3110021N24RIK, 4930503L19Rik, 4933412A08Rik, 4933428G20Rik, 6820431F20Rik, 9230104M06Rik, Abcc5, AC139131.1, AC149090.1, AC152063.15, Adam33, Adamts10, Amd-ps3, Ankle1, Ankrd10, Ankrd13b, Ankrd16, Ankrd23, Araf, Arhgef4, Arhgef40,
Arrdc2, B3gnt2, BC037034, Bcl2l2, Btn1a1, C2cd5, C5ar2, Capn15, Ccnl1, Ccnl2, Ccnt2, Cdan1, Cdh24, Celsr3, Cemip, Cfap96, Chkb, Clasrp, Clcn1, Clcn2, Clk2, Clk3, Clk4, Col12a1, Col27a1,
Crebzf, Crtc2, Dgkq, Dlec1, Dpm1, Dtx4, Dvl1, Dynlt1b, E4f1, Egfl7, Eif4a-ps4, Eif4a2, Epha3, Fam117a, Fam13b, Fam168b, Fgfr3, Fyb1, Gadd45g, Galc, Galnt2, Gclm, Ggnbp1, Gigyf1, Glcci1,
Gm10036, Gm10135, Gm10146, Gm10243, Gm10259, Gm10306, Gm10709, Gm12435, Gm12669, Gm13453, Gm14391, Gm15429, Gm15725, Gm17324, Gm20431, Gm20458, Gm20472, Gm20521, Gm20661, Gm21596, Gm21811, Gm26566, Gm26596, Gm28437, Gm28438,
Gm28539, Gm3200, Gm38393, Gm4202, GM42688, Gm43442, Gm4654, Gm4691, Gm4735, Gm5869, Gm6170, Gm6483, Gm6505, Gm6685, Gm7008, Gm7331, Gm7645, Gm7862, Gm9821, Gpc2, Gramd1a, Grhl1, Gtpbp2, Ppox, Idi1-ps1,
Ints6l, Izumo4, Kcnc2, Kctd12, Kdg4-ps2, Khdc4, Klf5, Klhl11, Krabd3, Lca5, Lcat, Leng8, Lime1, Lmbr1l, Lmntd2, Lmtk3, Loxl1, Lrch3, Lrp3, Lrsam1, Malt1, Mamdc4, Map3k14, Map4k2, Mettl25b,
Mier2, Mllt10, Mrs2, Mtcp1, Mthfr, Mtx3, Myh7b, Myo19, Nfkbid, Nfkbiz, Niban3, Npr2, Nrbp2, P4ha3, Pank4, Paxbp1, Per2, Pgk1-rs7, Phf21b, Pisd-ps1, Pkdcc, Pla2g4b, Plekhg4, Plxna3, Pnisr,
Prap1, Prpf40b, Rab26, Rasa2, Pan2, Rdh9, Rev1, Rgs11, Rhbdl1, Rhpn1, Ring1, Rnf207, Rpl12, Rpl17-ps4, Rpl35a-ps2, Rpl35a-ps3, Rpl35a-ps4, Rpl35a-ps6, Rpl9-ps6, Rps12, Rps16-ps2, Rsrp1, Scarf2, Scube2, Sema3e,
Sfi1, Six5, Slc25a37, Slc2a4rg-ps, Slc4a3, Slc4a8, Slc9a5, Snhg16, Spaca6, Spry1, Ss18l1, Stard9, Stk38, Stx16, Stx1a, Syne4, Syvn1, Taf4, Tcirg1, Tcp11l1, Tead3, Tjap1, Tle2, Tmem181b-ps, Tmem200b,
Tnfrsf14, Tnk2, Trim12c, Trim34b, Trim39, Trim68, Ttc14, Ubp1, Unk, Vdac3-ps1, Vegfa, Vps9d1, Wdr97, Whrn, Zbtb48, Zbtb49, Zfp219, Zfp276, Zfp335, Zfp57, Zfp865, Zgpat, Zmym6, Znrf1, Zxda

Down-regulated or lower (250):
Ola1, Gm42857, Gnaz, Nasp, Frg1, RP23-325D10.3, Tdg-ps, Gtpbp4, Sult6b1, mt-Nd3, Rpl36, Rpl5-ps1, Abracl, mt-Nd4, Rab3c, Sms-ps, Pcna-ps2, Uba52rt, Gm5641, Wdr89, AI606181, Prelid2, Hmgn1, Armh4, Rps25,
Utp3, Prex2, Gm12693, Obscn, Gm13340, mt-Nd6, Gm15542, Ccdc162, Snrpa1, Rpl9, Nifk, mt-Nd1, Wdfy4, Nusap1, Rpl35a, Blmh, Cox16, Calm2, Sfr1, GM20388, Dchs2, Fsaf1, Ddi2, Chchd1, Rhox5,
Rpl10a-ps1, Gm10053, Tpr, Flt1, Rpl39-ps1, Rps23, Dock10, Lsm3, Gm10297, Uqcrb, Nexn, Draxin, Tbca, mt-Atp6, Tceal5, Zbtb20, Pecr, GM11518, Brix1, Dsp, Anp32a, Tmem41b-ps, Gm13092, Mnd1, Zc3h13,
Snrnp27, Cfdp1, Tnnt3, Ndufs4, H2ac23, Atf7ip, Dusp23, Gm9797, Snrpb2, Stox2, Or51ab3, S100a13, Tma7, GM43796, Rpl21, mt-Nd4l, Erhrt-ps, Gm10275, Sgip1, Gm12191, Stx8, Metap2, Rps12-ps3, Pgk1, Gm10108,
Nedd8, Chd4, Gm11942, Gm14494, Maml2, Gm9104, Ppihl, Clic6, Gm8355, Synj2, Gm15500, Myoz1, Cstb, Eif3a, Hba-a2, Hrc, Phox2a, Eif5b, Gm43540, Calb1, Eef1b2, Gm9843, Ccdc40, Iqgap2, Tmem252,
Gipc2, Gm17131, Kpna2rt, Gm2606, Gm6863, Syne1, Gm15501, Serpinc1, Gm14288, GM28046, Tnni3, Ryr2, Hspe1, Gm7536, Hsp90aa1, Dbndd2, mt-Co3, Atp5mk, Muc3a, Eif4ebp3, Vipr1, Ttn, mt-Atp8, Ik, GM28048,
Lars2, Slc18a2, Dbi, Phkg1, Hypk, Rpl35rt, Lsm5, Gm7329, Smc1a, Cwc27, Rpl6, Rpl24, Rpl34, H4c18, Cgnl1, Tmem265, Fkbp3, Ahnak, Htatsf1, Gm29216, Bcap31, Pf4, GM9747, mt-Co2, Hmgn5,
mt-Nd5, Cox7b, Hmgb1-ps2, Fam221b, Kif16b, mt-Nd2, Llph-ps2, Gm15793, Snw1, Zfp968-ps, Gm13597, RP24-364D22.5, Gm13461, Gm12896, Gm8624, Gm14633, Sub1, RP23-296K6.1, Mndal, Rpl23a, Rrbp1, Nipal4, Gm45062, Rsl1d1, Glrb,
Hspd1, Ubxn1, Eif2s2, Hmgb1, Gm43841, Cenpf, Gm7353, Sh3bgr, Ccl28, Pdcd5, Rpl3, Rpl34-ps1, Pak2, Rps27a, Itgb2, Gngt2, mt-Co1, Larp7, Crybg3, Gm5776, Rps6, Cwc15, Sod1, Pcdhga8, Rps27,
Hnrnpc, Gm15772, Slc38a6, Nsrp1, mt-Cytb, Rplp1rt, Slc39a2, Mtrnr2l7, Fam98b, Fcf1, Rpl36a-ps2, Lsm7, Npm1, Cenpe, Nucleolin, Cyct, Lmo3, Pla2g7, Gm8797, Iqcg, Cox7c-ps1, Mphosph10, Taf9, Gm45105, Gm7336

Study: GSE56902
